Set: Liver Control Mst1 Deficient GSE95463 1
Species: Mus musculus
Database: Enrichr library RNAseq Automatic GEO Signatures Mouse
Study: GSE95463
Set type: genes differentially expressed between conditions of a GEO RNA-seq study

Up-regulated or higher (250):
Abca5, Abcb1a, Abcc12, Abcc3, Ablim1, Adamts5, Adamtsl1, Adcy1, Ahcy, Ahnak, Ajuba, Amot, Amotl2, Ank3, Ankrd27, Anxa2, Anxa4, Anxa5, Arhgap44, Arhgef16, Atp7b, B4galt5, Baiap2l2, BC021891, BC029722,
Bcl2, Bicc1, Bmp4, Btc, C9, Cadm1, Cadm4, Cc2d2a, Ccdc120, Ccdc88c, Ccn1, Ccn2, Cd151, Cd1d2, Cd207, Cdc42ep1, Cdkn1a, Celsr1, Cep250, Cgn, Chmp2b, Chmp4c, Cib3, Clip2, Col4a3,
Cpeb1, Crim1, Csad, Csrp2, Ctc1, Dennd2b, Dixdc1, Dlgap4, Dlk2, Dmxl2, Dsg1c, E2f1, Elapor1, Emp2, Enc1, Epb41l4a, Ephx1, Eps8l2, Espn, Etl4, Exoc3l4, F11r, F2r, Fads3, Fads6,
Fgd3, Fkbp11, Fkbp5, Flnb, Gadd45b, Gal3st1, Gas6, Gask1a, Gdf15, Gm15421, Gm43064, Gm45062, Gpc3, Gpt2, H1f2, H2-Q1, Hes1, Hspa12a, Hspbap1, Idh2, Ifi27l2b, Ifit2, Il33, Irf2bpl, Itgb5,
Jag1, Jun, Kazn, Kifc3, Klhdc8b, Klhl13, Krt4, Lad1, Lamb2, Lcn2, Lims2, Lmna, Lztr1, Mab21l4, Map3k1, Marcksl1-ps4, Mbnl2, Mex3d, Mfge8, Micu2, Mmp15, Msrb3, Mtmr11, Mtnr1a, Mup20,
Mvp, Myh14, Myh9, Myl12a, Myl12b, Myo9b, Nabp1, Nap1l1, Nat8, Ndfip2, Nectin2, Nedd9, Nhsl1, Nid1, Ninl, Nln, Nrg1, Ntrk2, Nup210, Odc1, Olfm3, Osbpl3, Otud7b, P4ha2, Pak6,
Pakap, Parm1, Pawr, Pde7a, Pdgfc, Pebp1, Peg3, Pepd, Phldb1, Pkhd1, Plcl1, Pld1, Plekha1, Plk2, Plpp2, Pls1, Plscr1, Plscr2, Pltp, Plxnb1, Ppl, Pkd2, Prom1, Prph, Ptgds,
Ptgfr, Ptgr1, Ptprs, Rab3d, Rcan1, Rgs5, Rhbdf1, Rnd2, Rnf44, Rpl22l1, Rps3a2, Rps3a3, Rragd, Rras2, Rundc3b, S100a11, Sack1b, Cd36, Serpinb6a, Spp1, Sh2d4a, Shank2, Shroom3, Slc10a2, Slc12a4,
Slc22a4, Slc49a4, Slco2a1, Smo, Smpd3, Snta1, Sorbs2, Sox4, Sox9, Specc1, Spink1, Spint2, Spon2, Sptan1, Srd5a1, Srgap2, Sstr2, Steap3, Stmn1, Sytl5, Tacc2, Tcim, Tcp11l1, Tes, Them6,
Tinag, Tjp2, Tm4sf4, Tmcc3, Tmeff2, Tmem164, Tmem176b, Tmem229a, Tmem43, Tmem98, Tnfrsf12a, Trim7, Tuft1, Uap1l1, Usp20, Veph1, Vsig10, Wdr6, Wfdc2, Wwc1, Xpc, Ywhah, Zfp266, Zfp532, Zscan2

Down-regulated or lower (250):
Adgrf1, Npr3, Setdb2, Slc38a2, Mt2, Dhrs9, Spp2, Cd300lg, Rassf3, Mrps21, Sult2a-ps2, Cyp2c39, Abcg8, Cyp3a44, Notum, Lin7a, Gabbr2, Gm8893, Hacd3, Rps23-ps1, Bco1, Bach2, Mtrex, Enho, Cyp2e1,
Tuba4a, Cyp2d40, Slc7a2, Gpd2, Lifr, Stim2, Chac2, Apom, F830016B08Rik, Cept1, Il13ra1, Rnf128, Usf3, Abca8a, Prepl, Pcp4l1, Ncald, Vldlr, Zbed4-ps1, Decr2, Pik3c2g, Ss18l2, Albfm1, Cyp4f15, Bckdhb,
Got1, Gm42669, Slc38a3, Bcl6, Akirin1, Glul, Irf5, Slco1b2, Rhbg, Lias, Mob1b, Por, Lgr5, Gnat1, Plbd1, Dlat, Ehhadh, Tox, Dennd5b, Tmem243, Unc93a2, Grem2, Slc10a1, Cyp39a1, Ang,
Ndufb4, Cyp2c70, Nr5a2, Mocs1, Thrsp, Bdh1, Sult2a5, mt-Atp8, Hamp2, Plekha8, Tcf24, Thap12, Wdfy1, Apoc4, Ap3m1, Mapk1ip1l, D630039A03Rik, Dld, Slc22a1, Bag4, Hsd3b2, Cox6c, Rhot1, Rnase4, Ppdpf,
Hspb8, Gm6882, Adgrf5, Tent4b, Immp1l, Desi1, Rcan2, Rps16-ps2, Gphn, Dnajc25, Mertk, Lactb, Ctsz, Cyp2c29, Hmgcr, Slc22a26, Hsd17b11, Gfra1, Hgd, Cyp2a5, Rmdn2, Sult2a2, Nptx1, Nxpe2, Lsm6,
Cyp2c37, Sult1b1, Acot4, Hs3st3b1, Igfbp2, Arhgef15, Slc3a1, Aacs, Acot3, Raph1, Sh3gl2, Pglyrp2, Snrpd3, Cbs, Iigp1c, Frmd4b, Cyp4a10, Hsd3b3, Cyp3a63-ps, Npr1, Akap11, Serpina6, Slc43a1, Camk1d, Slc25a21,
N4bp2l1, Sdad1, Trim52, Hsf2, Zcchc24, Ces1e, Slc25a45, Homer2, Rnf185, Oat, Gin1, Mid1ip1, Tcf7, Cyp1a2, Aars1, Sdr42e1, Hip1r, Tbx3, Hsd3b7, Diaph2, Zbed4-ps2, Mmd2, AC182748.3, Pde2a, Mt1,
Usp6nl, Larp4, Pctp, Gne, Gm12103, Chrna2, Cdc50a, Minpp1, Map2k4, Ppcs, Gm13722, Slc1a2, Nipa2, Bysl, Stx1b, Ttc39b, Igfbp1, Nt5e, Pon1, Prxl2b, Chn2, BC089597, Rdh9, Bmp10, F11,
Timm29, Cox16, Acadl, Avpr1a, Tat, Gstm6, Lect2, Ugt1a1, Gm42785, Chp1, Slc16a10, Il17ra, Cela1, Gramd1c, Cpb2, Nrn1, Rgs16, Als2, Wsb1, Ces1d, Osbpl11, AW822252, Itpr2, Zfand4, Lpl,
Slc25a32, Tspan12, Gm42857, Slc60a2a, Khdrbs3, Lepr, Adrm1, Lhpp, Abcd2, Phlda1, Rpl34-ps1, Agt, Xkr9, Pde8a, Slc1a4, Gulo, Pitpnb, Fgl1, Atp6v1c1, Tnfrsf14, Sfmbt1, Slc19a2, Teddm2, Itprid2, Hgfac
